Organism: Homo sapiens
Source: Harmonizome dataset Tahoe Therapeutics Tahoe 100M Perturbation Atlas
Set type: drug perturbation
Association: gene-drug perturbation associations by differential expression of gene following drug perturbation
Measurement: gene expression by RNA-seq

Increased expression (100):
GAPDH, PM20D1, VIM, FTL, CYP1B1, NTN4, EIF1, EDIL3, KYNU, SYNE2, MYOF, TXNRD1, KIAA0319, PDE4D, SVIL, ZFHX3, FGB, CYP24A1, SQSTM1, RPS8, LDHA, RNF213, ZBTB20, FGG, IGF1R,
BMPR2, RPLP0, RPL31, HLA-B, HDAC9, WWOX, HLA-A, TPT1, PARD3B, EXOC6B, FHIT, FGA, RPL35A, NNMT, HLA-E, LOC102724023, ACTG1, AHNAK, BCAS3, MAP3K2, RPS13, ARID1B, SCD, B2M, SMOC1,
KTN1, RPL19, FBXL20, RPLP1, CUX1, RPL11, GBE1, TNS3, RPL37A, KANSL1L, HMOX1, RPS25, RPS27, BAZ2B, BBS9, EPHA5, DENND5B, KLHL24, NEGR1, RPS27A, RPS29, SLC25A37, MAP3K20, PRKN, PDE10A,
SPIDR, BASP1, TNRC6B, RHOB, PMEPA1, RPL30, HSPB1, LGALS12, FNDC3B, PATJ, RPS20, WIPF1, RPS16, UBC, TPM4, TGFBI, FOXN3, AHR, NFE2L2, DNAH5, RPS17, RPL28, METAP2, UBB, KIAA1217

Decreased expression (100):
- ROBO2 (roundabout guidance receptor 2)
- DOCK4 (dedicator of cytokinesis 4)
- MT2A (metallothionein 2A)
- GRAMD1B (GRAM domain containing 1B)
- THSD4 (thrombospondin type 1 domain containing 4)
- HSP90AA1 (heat shock protein 90 alpha family class A member 1)
- ZFAND3 (zinc finger AN1-type containing 3)
- TFPI2 (tissue factor pathway inhibitor 2)
- TM4SF1 (transmembrane 4 L six family member 1)
- FMNL2 (formin like 2)
- MCL1 (MCL1 apoptosis regulator, BCL2 family member)
- ITGB1 (integrin subunit beta 1)
- HNRNPA2B1 (heterogeneous nuclear ribonucleoprotein A2/B1)
- FAM107B (family with sequence similarity 107 member B)
- WDR43 (WD repeat domain 43)
- RBM39 (RNA binding motif protein 39)
- NAV3 (neuron navigator 3)
- ANKRD11 (ankyrin repeat domain 11)
- FLNB (filamin B)
- SAMD4A (sterile alpha motif domain containing 4A)
- MACF1 (microtubule actin crosslinking factor 1)
- TPM3 (tropomyosin 3)
- STC1 (stanniocalcin 1)
- PTK2 (protein tyrosine kinase 2)
- PITPNC1 (phosphatidylinositol transfer protein cytoplasmic 1)
- ITGA2 (integrin subunit alpha 2)
- ERO1A (endoplasmic reticulum oxidoreductase 1 alpha)
- NRG1 (neuregulin 1)
- SRGAP1 (SLIT-ROBO Rho GTPase activating protein 1)
- AKAP12 (A-kinase anchoring protein 12)
- AP2B1 (adaptor related protein complex 2 subunit beta 1)
- APP (amyloid beta precursor protein)
- ELL2 (elongation factor for RNA polymerase II 2)
- RBM25 (RNA binding motif protein 25)
- PARD3 (par-3 family cell polarity regulator)
- PLOD2 (procollagen-lysine,2-oxoglutarate 5-dioxygenase 2)
- NHSL1 (NHS like 1)
- ACTN1 (actinin alpha 1)
- MKLN1 (muskelin 1)
- NOP58 (NOP58 ribonucleoprotein)
- PSMD14 (proteasome 26S subunit, non-ATPase 14)
- POTEF (POTE ankyrin domain family member F)
- USP3 (ubiquitin specific peptidase 3)
- CXCL8 (C-X-C motif chemokine ligand 8)
- MAML3 (mastermind like transcriptional coactivator 3)
- COPA (coat protein complex I subunit alpha)
- NEDD4L (NEDD4 like E3 ubiquitin protein ligase)
- SPTBN1 (spectrin beta, non-erythrocytic 1)
- ERRFI1 (ERBB receptor feedback inhibitor 1)
- UBR5 (ubiquitin protein ligase E3 component n-recognin 5)
- DOCK5 (dedicator of cytokinesis 5)
- EGR1 (early growth response 1)
- HSPA5 (heat shock protein family A (Hsp70) member 5)
- SPRED2 (sprouty related EVH1 domain containing 2)
- ASPH (aspartate beta-hydroxylase)
- ZEB1 (zinc finger E-box binding homeobox 1)
- HSP90AB1 (heat shock protein 90 alpha family class B member 1)
- DENND4A (DENN domain containing 4A)
- PUM2 (pumilio RNA binding family member 2)
- PTPN12 (protein tyrosine phosphatase non-receptor type 12)
- SLC4A7 (solute carrier family 4 member 7)
- XRCC5 (X-ray repair cross complementing 5)
- SIPA1L1 (signal induced proliferation associated 1 like 1)
- NPM1 (nucleophosmin 1)
- KCNMA1 (potassium calcium-activated channel subfamily M alpha 1)
- HNRNPC (heterogeneous nuclear ribonucleoprotein C)
- NFAT5 (nuclear factor of activated T cells 5)
- PPP2R2A (protein phosphatase 2 regulatory subunit Balpha)
- TOP1 (DNA topoisomerase I)
- SHANK2 (SH3 and multiple ankyrin repeat domains 2)
- RERE (arginine-glutamic acid dipeptide repeats)
- SLC38A1 (solute carrier family 38 member 1)
- DYNC1H1 (dynein cytoplasmic 1 heavy chain 1)
- ARHGAP26 (Rho GTPase activating protein 26)
- CCNL1 (cyclin L1)
- ZNF207 (zinc finger protein 207)
- ABL2 (ABL proto-oncogene 2, non-receptor tyrosine kinase)
- PPFIBP1 (PPFIB scaffold protein 1)
- SYNCRIP (synaptotagmin binding cytoplasmic RNA interacting protein)
- KCNQ5 (potassium voltage-gated channel subfamily Q member 5)
- CYRIB (CYFIP related Rac1 interactor B)
- RNF145 (ring finger protein 145)
- CNOT1 (CCR4-NOT transcription complex subunit 1)
- RTN4 (reticulon 4)
- RICTOR (RPTOR independent companion of MTOR complex 2)
- EIF3H (eukaryotic translation initiation factor 3 subunit H)
- SMURF2 (SMAD specific E3 ubiquitin protein ligase 2)
- PDLIM5 (PDZ and LIM domain 5)
- MAP4K4 (mitogen-activated protein kinase kinase kinase kinase 4)
- RPS4Y1 (ribosomal protein S4 Y-linked 1)
- UAP1 (UDP-N-acetylglucosamine pyrophosphorylase 1)
- CRIM1 (cysteine rich transmembrane BMP regulator 1)
- TFG (trafficking from ER to golgi regulator)
- BIRC6 (baculoviral IAP repeat containing 6)
- ECT2 (epithelial cell transforming 2)
- GPRC5A (G protein-coupled receptor class C group 5 member A)
- KIF5B (kinesin family member 5B)
- DCBLD2 (discoidin, CUB and LCCL domain containing 2)
- YBX1 (Y-box binding protein 1)
- BMP6 (bone morphogenetic protein 6)

Gene list: XRK3F2_NCI-H2030
XRK3F2 perturbation in NCI-H2030 cell line (Tahoe Therapeutics)
